Set: pyrazinamide-4962
Species: Homo sapiens
Database: Harmonizome dataset CMAP Signatures of Differentially Expressed Genes for Small Molecules
Set type: small molecule perturbation
Association: gene-small molecule associations by differential expression of gene following small molecule perturbation
Measurement: gene expression by microarray

Increased expression (100):
ADAM8, AK1, ARR3, ARVCF, B9D2, BAZ1B, BRINP2, C1QB, CABIN1, CAMK4, CD82, CEACAM5, CEND1, CHRNA3, CHRNG, CLCN7, CORO7, CPB1, CSHL1, CTSO, CYP2A6, DEF6, DLC1, DOCK6, ELL2,
ELN, EMP1, EPHA1, ERC2-IT1, ERO1B, EXOSC1, FGF18, FGF23, FMO5, FURIN, FYB1, GJB3, GLIPR1, GMPR, GPR137, GRIP2, GSTT4, H2AC14, HHAT, HIPK2, HTR1D, IFT25, IGHM, IL9R, INHBA,
KIF13A, KRTAP9-9, LAIR1, LEFTY1, LRRC40, LRRFIP1, LTBP2, MAL, MAP1S, MC1R, NOD2, NTF3, OSGIN1, PAK4, PAX3, PCDHB13, PDCD6, PDLIM5, PI4K2A, PIK3R5, PKNOX2, PLXNA2, PLXNB2, POFUT1, PRKACG,
RGS12, RIF1, S100A7, SEMA3F, SFTPC, SIDT2, SLC7A7, SNCA, SNRPN, SUGP1, SVEP1, TFDP3, TP63, TRIM36, TTC9, UBE3A, UNC93B1, USP22, VHL, WNT10B, ZBTB43, ZNF446, ZNF484, ZNF576, ZNF783

Decreased expression (99):
- ACVR2B (activin A receptor type 2B)
- ALPK1 (alpha kinase 1)
- AMT (aminomethyltransferase)
- ANKZF1 (ankyrin repeat and zinc finger peptidyl tRNA hydrolase 1)
- ANO10 (anoctamin 10)
- ARID4A (AT-rich interaction domain 4A)
- ATP13A2 (ATPase cation transporting 13A2)
- CABYR (calcium binding tyrosine phosphorylation regulated)
- CDKL3 (cyclin dependent kinase like 3)
- CHMP7 (charged multivesicular body protein 7)
- CHRM3 (cholinergic receptor muscarinic 3)
- CHST10 (carbohydrate sulfotransferase 10)
- CHST11 (carbohydrate sulfotransferase 11)
- CLCN5 (Cl-/H+ antiporter 5)
- CRABP1 (cellular retinoic acid binding protein 1)
- CRYBG3 (crystallin beta-gamma domain containing 3)
- CYP1A1 (cytochrome P450 family 1 subfamily A member 1)
- CYP26A1 (cytochrome P450 family 26 subfamily A member 1)
- DGCR11 (DiGeorge syndrome critical region gene 11)
- DNAJC24 (DnaJ heat shock protein family (Hsp40) member C24)
- ENTPD7 (ectonucleoside triphosphate diphosphohydrolase 7)
- ERN2 (endoplasmic reticulum to nucleus signaling 2)
- FAM86C1P (family with sequence similarity 86 member C1, pseudogene)
- FANCE (FA complementation group E)
- FBXO31 (F-box protein 31)
- FLRT3 (fibronectin leucine rich transmembrane protein 3)
- FRS2 (fibroblast growth factor receptor substrate 2)
- GBP2 (guanylate binding protein 2)
- GLS2 (glutaminase 2)
- GSTZ1 (glutathione S-transferase zeta 1)
- H1-4 (H1.4 linker histone, cluster member)
- HINFP (histone H4 transcription factor)
- HOXC10 (homeobox C10)
- IFI27 (interferon alpha inducible protein 27)
- IFI6 (interferon alpha inducible protein 6)
- IFT22 (intraflagellar transport 22)
- IFT56 (intraflagellar transport 56)
- IL15RA (interleukin 15 receptor subunit alpha)
- IRF6 (interferon regulatory factor 6)
- IRF9 (interferon regulatory factor 9)
- ISG15 (ISG15 ubiquitin like modifier)
- ITPKB (inositol-trisphosphate 3-kinase B)
- KCTD15 (potassium channel tetramerization domain containing 15)
- KIAA0232 (KIAA0232)
- LINC00115 (long independently transcribed non-coding RNA 115)
- LZTS3 (leucine zipper tumor suppressor family member 3)
- MOSPD3 (motile sperm domain containing 3)
- MYL5 (myosin light chain 5)
- MYO1E (myosin IE)
- NPM3 (nucleophosmin/nucleoplasmin 3)
- NPY1R (neuropeptide Y receptor Y1)
- NR1H3 (nuclear receptor subfamily 1 group H member 3)
- NRGN (neurogranin)
- PCSK7 (proprotein convertase subtilisin/kexin type 7)
- PLCD1 (phospholipase C delta 1)
- PLD3 (phospholipase D family member 3)
- PMM1 (phosphomannomutase 1)
- POLR3D (RNA polymerase III subunit D)
- PPAN (peter pan homolog)
- PRODH (proline dehydrogenase 1)
- PRSS16 (serine protease 16)
- PSKH1 (protein serine kinase H1)
- PTPRU (protein tyrosine phosphatase receptor type U)
- RBM42 (RNA binding motif protein 42)
- RPS6KA4 (ribosomal protein S6 kinase A4)
- SERPINA3 (serpin family A member 3)
- SIK1 (salt inducible kinase 1)
- SLC25A23 (solute carrier family 25 member 23)
- SLC26A6 (solute carrier family 26 member 6)
- SLC38A12 (solute carrier family 38 member 12)
- SLC9A1 (solute carrier family 9 member A1)
- SNHG3 (small nucleolar RNA host gene 3)
- SPINK4 (serine peptidase inhibitor Kazal type 4)
- ST3GAL5 (ST3 beta-galactoside alpha-2,3-sialyltransferase 5)
- STRN (striatin)
- TAF15 (TATA-box binding protein associated factor 15)
- THUMPD2 (THUMP domain 2 tRNA and snRNA guanosine methyltransferase)
- TMEM51 (transmembrane protein 51)
- TOM1 (target of myb1 membrane trafficking protein)
- TRAPPC2 (trafficking protein particle complex subunit 2)
- TRAPPC6A (trafficking protein particle complex subunit 6A)
- TSPAN1 (tetraspanin 1)
- TSPO (translocator protein)
- TSSC4 (tumor suppressing subtransferable candidate 4)
- TUBA3C (tubulin alpha 3c)
- UAP1L1 (UDP-N-acetylglucosamine pyrophosphorylase 1 like 1)
- UBXN6 (UBX domain protein 6)
- ULBP2 (UL16 binding protein 2)
- USP18 (ubiquitin specific peptidase 18)
- XYLT2 (xylosyltransferase 2)
- ZBTB48 (zinc finger and BTB domain containing 48)
- ZC3H3 (zinc finger CCCH-type containing 3)
- ZNF219 (zinc finger protein 219)
- ZNF227 (zinc finger protein 227)
- ZNF273 (zinc finger protein 273)
- ZNF350 (zinc finger protein 350)
- ZNF557 (zinc finger protein 557)
- ZNF665 (zinc finger protein 665)
- ZNF675 (zinc finger protein 675)
